BRD-K09951645_dabrafenib_HEPG2_24_h_0.37_um
Homo sapiens, Harmonizome dataset LINCS L1000 CMAP Signatures of Differentially Expressed Genes for Small Molecules

Set type: small molecule perturbation
Association: gene-small molecule associations by differential expression of gene following small molecule perturbation
Measurement: gene expression by L1000 assay

Increased expression (97):
CCN1 INPP1 ARHGEF2 DUSP6 GARS1 ZBTB18 MT1HL1 SOX4 LRP10 LAMB1 G0S2 MXRA8 SDC4 MMP7 ASNS WARS1 PHLDA1 AKAP12 GRB10 SARS1 ITGA10 CHIC2 EIF4EBP1 ADD3 IGFBP1
FOSL1 MT1M AREG IGFBP4 TF MT1F VGLL4 MET CD9 TNFRSF10B MT1X MT1H ELK3 DUSP5 UGT2B28 ANXA3 SLC7A11 KRT19 SPRY2 BCAT1 1060P11.3 CARS1 MAPK13 TOMM34 CCNB1IP1
ISG20 SLC7A1 IER3 YARS1 MTHFD2 PHGDH MT1E PDGFA KRT23 DDIT4 GLRX RCN1 PSD3 MAP1LC3B UCHL1 CTSB GOT1 PCK2 RCAN1 GSDME MAP1B TSC22D1 ETV5 TM4SF1 HERPUD1
FGFR1 NOS3 FHL2 DBN1 RGS1 SPTBN1 CTH MAFF S100A11 TGFBR2 HOMER1 DDIT3 MARCKSL1 EGR1 HLA-DQA1 RBP4 MDK CBS KRT14 PSAT1 CST1 KRT18

Decreased expression (65):
SLC6A8, TSPAN8, CCNA2, SLC25A1, LMNB1, H2AX, PCNA, FDFT1, CEBPA, ACKR3, TYMS, HMGCS1, HMGCR, TMSB15A, FADS2, NKX3-1, PRDX2, LTBP1, MSMO1, P3H2, CA12, ACAT2, OLFM1, FXYD3, RRM2,
MCM3, PAPSS2, EFEMP1, TMEM45A, CDC25A, ZWINT, BEX1, CENPU, RRM1, MCM6, TMEM97, ALDH3A2, ASCL1, PTGER4, MCAM, HSPB8, DUT, MCM2, SCD, MPC2, ACTC1, CCR2, KLK11, FST, ITGAE,
SKP2, PRC1, TSPAN1, IMPA2, MSMB, TPPP3, TOX3, HMOX1, CDC25B, SLC2A6, MCM5, DHFR, SQLE, FEN1, DHCR24
